Organism: Homo sapiens
Source: Harmonizome dataset Carcinogenome Chemical Perturbation Carcinogenicity Signatures
Set type: small molecule perturbation
Association: gene-small molecule perturbation associations by differential expression of gene following small molecule perturbation
Measurement: gene expression by L1000 assay

Increased expression (28):
NOTCH1, C2CD2, CXCL2, ST3GAL5, CHMP6, KLHL21, BZW2, P4HTM, PHKG2, DYNLT3, EVL, CSK, RAB21, MICALL1, HDGFL3, CDC45, CEP57, ZNF589, NPDC1, MAP7, ADGRG1, SIRT3, PLSCR3, RFNG, GPER1,
CHN1, LPAR2, SGPP1

Decreased expression (32):
DNAJA3, IARS2, PLK1, MRPS16, THAP11, PCCB, SLC7A5, VAT1, ERBB2, ZNF586, ADI1, LDHD, SLC35F2, TRIB3, GNAS, CCNB2, PRPF4, MAPK13, TM9SF3, CHMP4B, ZNF623, CASP7, ZMIZ1, HLA-DMA, FBXO34,
UNC5C, NIBAN1, PAM16, POLR2I, MAB21L1, TLE1, GHITM

Set: CRCGN012_HEPG2_24H:C15
4,4'-methylene-bis(2-methyl?aniline) 10.0 um perturbation at 24 h in HEPG2 (Carcinogenome)
